Organism: Homo sapiens
Source: DSigDB
Evidence: expression signature from Connectivity Map microarrays

Down in HL60 cells (2):
EIF5A, LINC00273

Compound: cloxacillin
